Organism: Homo sapiens
Source: Harmonizome dataset Carcinogenome Chemical Perturbation Carcinogenicity Signatures
Set type: small molecule perturbation
Association: gene-small molecule perturbation associations by differential expression of gene following small molecule perturbation
Measurement: gene expression by L1000 assay

Increased expression (15):
- CNRIP1 (cannabinoid receptor interacting protein 1)
- SPAG4 (sperm associated antigen 4)
- NR3C1 (nuclear receptor subfamily 3 group C member 1)
- ZNF586 (zinc finger protein 586)
- DYRK3 (dual specificity tyrosine phosphorylation regulated kinase 3)
- MAP7 (microtubule associated protein 7)
- RELB (RELB proto-oncogene, NF-kB subunit)
- BZW2 (basic leucine zipper and W2 domains 2)
- ABHD6 (abhydrolase domain containing 6, acylglycerol lipase)
- DHRS2 (dehydrogenase/reductase 2)
- USP6NL (USP6 N-terminal like)
- WFS1 (wolframin ER transmembrane glycoprotein)
- GNA15 (G protein subunit alpha 15)
- TIMM22 (translocase of inner mitochondrial membrane 22)
- BAX (BCL2 associated X, apoptosis regulator)

Decreased expression (14):
BAG3 TM9SF3 TXNDC9 TCTA GDF15 CCNB2 ACOT9 NPDC1 NSDHL PCNA SMC1A TUBA4A PCCB VRTN

Set: CRCGN016_MCF10A.TP53.M_24H:J22
pyrazinamide 99.96 um perturbation at 24 h in MCF10A.TP53.M (Carcinogenome)
